# CCAR1 (DataSet_04_054)

Organism: Homo sapiens
Source: KnockTF
Method: differential expression after knockdown or knockout of a transcription factor or cofactor; direction is not given

Most changed genes, in the source's order (500):
MYBPH, IFI44L, TMEM40, PIGR, SIGLEC14, IFI27, SAMD9L, MYL7, JAM2, CMKLR1, PCDHAC2, CD79B, CALHM1, IL2RB, OAS2, PRR20C, PTENP1, LCE1E, FLJ16779, ENHO, PAX2, TRIM55, LCN8, CSN2, GPBAR1,
VWA5B2, CTNND2, IGSF9B, PLD5, CELP, MAP1A, COL5A1, CCL5, LIPE, SYS1-DBNDD2, CPA5, RAB39B, GRIN2C, SIGLEC11, HLA-DQB1, ALLC, APOBEC3H, CPNE9, CHI3L1, AMHR2, FAM99B, GDPD2, ANKRD35, TAC3, SLC4A8,
DNAH6, HOXC13, BTNL9, PRKX, SLFN12, CAPS2, NKAIN4, ALOX15, ZNF630, EPSTI1, PKIA, UGT3A2, GOLGA6A, IFIT1, DDX60, TPPP3, FLT4, NTN5, LRRC36, KLK2, CFAP65, LY6G5C, IP6K3, IFI6, CD274,
SPMIP6, ITGB3, PLA2G3, TRIM31, TNF, CDH26, TSSK4, OASL, CNTD1, LAYN, CKMT1A, CCDC74A, RAPGEF3, HRH3, COL10A1, BMP2, SPTBN5, KAAG1, ANKRD33, PHOSPHO1, PCDHGC4, LAMP3, IFT27, PRKG2, FBXL16,
ITGA10, ZSCAN10, ADAM28, RNF180, SELL, TNNI2, CCL22, DOCK3, SIGLEC7, ZNF467, SOX2, HTN1, NRSN1, C7, VWA3A, ODAM, CGN, SH2D6, MX1, CST1, CYTH4, SASH3, ENAM, EDAR, PPEF2,
CLIC6, ANKK1, SP6, HLA-DMB, DMC1, ALPL, IL21R, CRB2, HEATR4, PPIL6, PDCD1, HCLS1, TMEM190, MED12L, DISP2, RNASE2, CYP7A1, SH3RF3, LBP, SYP, CORT, FER1L4, CFH, USH1C, BMPR1B,
CIMIP6, CEND1, C5orf47, NEURL3, ZAP70, PLA1A, FOXH1, FAM27C, HAL, IGFBP1, MYH15, TCEAL7, TTTY10, HLA-DPA1, PHF21B, ULBP1, TMSB15B, FBLN2, TMEM266, VAT1L, NTN1, TIMP4, PLCB2, FA2H, LIMCH1,
EPHB6, ATOH7, TWIST2, MAPK8IP2, ACTN3, CPNE5, DDX60L, SCIN, CHRNA3, EPHB2, DUOXA1, ADCY10, BANK1, PLA2G2F, RSPH1, KLHL10, IHH, SPDYE5, NHERF4, C2orf78, TOMM20L, CHIC1, MGC16275, C1orf54, CA4,
ATP2C2, DAAM2, DES, C6, ZSCAN4, TLCD3B, ELMO1, NOVA1, PSD2, PAGE4, DSCAML1, TUBA4B, ACSM2A, SLC6A2, LAMC3, RGS11, PSG8, KIAA0319, TM4SF18, DUSP13B, SEMA3C, SCGB2A2, DUOX1, ACVRL1, SLC25A34,
NTNG1, TRIM40, CKMT1B, CD70, CD300C, ETV7, H2BC13, LAIR1, DAO, PITPNM3, DNAI3, PRR18, CMPK2, CACNA1F, GRIK5, FGF1, SPACDR, OR2B6, PIP5KL1, NFATC4, EMID1, IFI16, KRT37, HDX, TMEM229B,
EPHA3, GUCY2F, OPRD1, VSX2, RNF112, ADAM20, CYP1B1, MYLK3, RHBDL3, HORMAD1, ABCA12, SLC5A12, ASB16, MYOZ2, SYNPO2, FUT2, MEIOC, GREM2, USH1G, CCDC73, DACT3, SAMD5, TEKT3, PDZD4, NPPB,
WAS, PNLIPRP2, MYH7B, SMPD3, CRYAB, VNN2, PHEX, TRPM6, SYNPR, C1QL3, PCLO, SV2A, CDHR1, MAN1C1, RAMP1, NRXN2, KLF2, EPHX4, BACH2, JAKMIP3, VDR, CCDC74B, NRP2, POLR2J2, CEACAM21,
BEX4, TSPO2, PRDM8, ABCA6, CXXC4, LDB2, SLCO3A1, ECT2L, PSG5, RPL21P28, ZNF385A, PATL2, MAP3K12, KANK3, HERC5, ZNF534, CDH16, WFIKKN1, MMP2, KLHL4, ZNF418, RNASE1, CHGB, SPOCK1, FAIM2,
TRERF1, CLMB, ARID3C, PCSK1N, BEND6, HOXC6, DKK4, SOCS2, SEMA4A, LOC283335, MFAP4, FRZB, TRIM22, DLEC1, NRXN3, SDK2, CAMK2A, PAK3, CYP2C18, GNRH2, RASL11B, EPB41L4A, FCRLA, CNGA4, CAPN9,
ESR2, GNA14, PPP2R2B, DYNC1I1, FRMD7, KRT38, KPRP, LOXL3, STAC3, SNED1, ALOXE3, PLA2G1B, CEBPE, FHAD1, SFRP5, GGN, RSPH10B2, ADH1A, PLIN1, IFIT3, NAP1L2, ADAMTS9, FOXN1, CCNO, LOC344967,
GBP3, FSCN3, GGT5, SULT1C2, TSPAN11, SLC25A35, ABCA3, HOXC8, RPH3A, SLC10A6, SLC26A7, NIBAN3, PCDHA12, GPR162, ELFN1, PLPPR3, DKK3, KRT13, LINGO1, LYG2, KCND1, KLRC2, AQP6, VGF, HOXA11,
NR4A3, SOHLH2, PARM1, MUC7, CCDC152, PSG4, DNM1P35, C5AR1, GBP1, ADCY3, SLC12A3, ABCA10, CIMAP1C, CIMAP1D, RNF212, KRTAP5-9, IL6R, SLC13A4, FAM186B, ZNF648, EPHB3, ACE2, ANGPTL1, GZMB, RIMS4,
CD79A, KCNK13, CREB3L1, ARMC3, JAKMIP2, FUT7, LOC401127, PDGFRB, CLIP4, PROCR, KREMEN2, ACTA1, DCST2, CYP4F2, SLC6A14, CNIH2, SYTL2, CCDC136, CDH10, DENND2D, PSCA, PCDHA8, CPEB1, PGBDF, SLC16A4,
ZNF837, SAMD9, ELOVL4, PADI4, LTA, DPEP1, IGFALS, PDGFRL, TAS2R31, FBXO39, PBX1, PSD, SNORA40, PXT1, ZNF423, CLUL1, OPRL1, NT5M, IFITM1, GJC3, SULT2B1, RASL10A, NPR3, PLEK, TSHZ3,
CCRL2, SPDEF, PDX1, ENKUR, SORCS3, FGF18, EXD1, RNF133, SLC35F1, C6orf141, MAP3K5, DNM3, PCDHA9, RAD51AP2, MGC27382, SCRT1, MAGEA9B, CTXN1, SYT8, CD82, BSN, TMEM156, CYGB, PGLYRP2, HLA-DMA
